# Timofibrate

Organism: Homo sapiens
Source: Enrichr library LINCS L1000 Chem Pert Consensus Sigs
Set type: genes differentially expressed after treatment with a drug or compound
Resource: https://maayanlab.cloud/sigcom-lincs/#/Download

Up-regulated or higher (245):
ACSM3, ADD2, ADD3, ADI1, ADRA2A, AIF1, AKR7A2, AKR7A3, ALDH3A2, AMPD3, ANXA3, APEX1, APOBEC3B, APPL1, ARMCX2, ATOX1, AUTS2, BANK1, BASP1, BBOX1, BPI, C1QA, C7, CA12, CA2,
CAPRIN1, CCL19, CCL2, CCL22, CCL4, CCNA2, CCNB1IP1, CCNB2, CCR7, CD177, CD200, CD27, CD3D, CD40, CD69, CD79A, CD81, CDC20, CDC42, CEACAM8, CH25H, CHD7, CHEK1, CHGB, CHI3L1,
CHPT1, CIT, CKB, CKS1B, CLC, CLDN10, COCH, COL4A3, CPB1, CPM, CRIP1, CS, CWH43, CXCL10, CXCL11, CXCL12, CXCL13, CXCL9, CYBRD1, DEFA4, DEPTOR, DHCR24, DLGAP5, DLST, DNASE1L3,
DPYSL2, EHF, EIF5, ELMO1, ENPP2, ENTPD1, EPHX1, EPHX2, EREG, ETS2, FAM13A, FAM171A1, FAR2, FCGR2A, FCGR2B, FOLR1, FSCN1, GDI2, GLRX5, GNA15, GOLT1B, GRB14, GUCY1A1, GUCY1B1, HDDC2,
HLA-DQA1, HMGCS2, HMGN3, HMGN5, HMMR, HOXB2, HOXB6, ID1, ID3, IDO1, IGFBP2, IKZF1, IL18, IL1B, IL2RB, IL2RG, IL7R, IMPDH2, IRF8, JADE3, KCNK3, KCNN2, KIF20A, KLHL9, KRT6A,
KYNU, LAMP3, LDB2, LEF1, LGALS2, LTF, MAGEA12, MAGEA3, MAGEA6, MAGED1, MAL, MALL, MAP3K5, MAP7, MARCKS, MARCKSL1, MBOAT2, MCOLN1, MMP9, MNDA, MRPS35, MS4A1, MS4A3, MSLN, MSMO1,
MYB, NBL1, NCBP2, NDST1, NEFH, NETO2, NID2, NLRP2, NMU, NPY, NR2F1, NR4A1, NUSAP1, OPN3, OSBPL1A, P2RX5, PAEP, PBX3, PDE2A, PEA15, PEG10, PER3, PFKM, PFKP, PGGHG,
PLAT, PLBD1, PLCXD1, PLVAP, PON3, PPP1R13B, PRG2, PRKAR2B, PRKCQ, PRSS21, PTGER4, PTTG1, PTX3, RAB38, RAD23B, RAD51, RAD51C, RAPGEF5, RELB, RFTN1, RHOF, RNASE3, RNASE6, RNF167, RRS1,
RTN1, S100A12, S100P, SC5D, SCG5, SELENBP1, SELL, SERPINE2, SFRP1, SHTN1, SIAH2, SINHCAF, SIRT3, SIX2, SLC7A7, SMC1A, SMG7, SOD2, SPINK5, SPRY1, SRD5A1, STUB1, TARP, TCEAL9, TCF4,
TCL1A, TGFBR2, THBS1, TIMM13, TIMM9, TIMP3, TNFAIP3, TNFAIP8, TNIP1, TRIB2, TRMT5, TTC3, TTK, TYRO3, UBE2C, VCAM1, WASHC4, WFDC2, WT1, YME1L1

Down-regulated or lower (246):
ABCA5, ABCC1, ABHD6, ACKR3, ACSL4, ACTG2, ADAM9, ADIRF, AHNAK, AK4, AKR1B10, AKR1C3, AMACR, AMIGO2, ANXA1, ANXA2, ANXA4, APOB, ASRGL1, ASS1, ATP1A2, ATP6V1G1, BAMBI, BBX, BRD2,
C1QTNF3, CAMK2N1, CAPN2, CASP2, CAV1, CCPG1, CDC25B, CDKN1A, CFH, CFI, CGA, CHAC1, CHMP6, CHN2, CIAO3, CLCN4, CLEC2B, CLTB, CNDP2, CNN1, COL1A2, COL21A1, CRIM1, CUEDC1, CUX1,
CX3CR1, CXADR, CYBA, CYP26B1, DCXR, DDX3Y, DEFA5, DEFA6, DES, DKK1, DLX5, DMBT1, DMD, DST, DSTN, DUSP11, DYNC1LI2, E2F2, EEF1A2, EIF1AY, EIF4A3, ELK3, ENPP1, ERAP1, ERBIN,
F2RL1, FABP1, FAM169A, FBLN2, FGFR1, FILIP1L, FKBP14, FNDC3B, FOXO3, FYCO1, GABARAPL1, GAD1, GBP2, GDF15, GJA1, GLA, GMDS, GPC3, GPX2, GRN, HACD2, HAT1, HELLS, HEXB, HK2,
HLA-B, HOMER1, HOPX, HSD17B2, HSPB8, IFI27, IFI44, IFI44L, IFI6, IFIT1, IGFBP5, IL17RB, IL1R1, ISG15, ITGA5, ITGAV, KANK1, KAT2B, KLF10, KRT20, KRT23, LBP, LGALS3, LGALS4, LOXL2,
LRP4, LRRFIP1, LSM5, LTBP3, MAB21L1, MAB21L2, MAN2A1, MAP3K7CL, MAST2, MAST4, MBTPS1, MED1, MERTK, MFAP3L, MGP, MMP3, MMP7, MRPS30, MSANTD2, MSX1, MTCL1, MTERF3, MTF2, MTTP, MTUS1,
MX1, MX2, MYBL1, MYBPC1, MYH11, MYO6, NAA40, NBEAL2, NBR1, NEDD9, NEU1, NFAT5, NFATC3, NFKBIE, NMRK1, OPHN1, P4HB, PCNA, PCSK5, PDE4DIP, PDIA4, PDLIM3, PDLIM5, PELI1, PLAAT3,
PLK1, PLOD2, PLS1, PLS3, PMEPA1, POSTN, PPP1R1A, PROM1, PROS1, PSMD11, PTP4A3, RAB11FIP1, RAB29, RABEP2, RAMP1, RBBP7, REG1A, REG3A, RELN, REXO2, S100A10, SAMD4A, SAT1, SCAND1, SCD5,
SCGB2A2, SCRG1, SDC2, SEMA5A, SERPINA1, SERPINA3, SERPINE1, SH3BP4, SLC2A10, SLC35D1, SLC38A1, SPINK1, SPON2, SPP1, SSPN, STAG2, STK38, SYNM, TAC1, TCIM, TENM1, TF, TFPI, THBS4, TLR4,
TMT1A, TNNC1, TOB1, TPBG, TPM2, TSPAN8, TUFT1, TUT7, TWF1, TXN, VNN1, VPS13A, VPS35, VPS37B, VTCN1, WIF1, ZBTB20, ZBTB38, ZFAND6, ZFC3H1, ZHX2
